Organism: Homo sapiens
Source: Enrichr library LINCS L1000 Chem Pert Consensus Sigs
Set type: genes differentially expressed after treatment with a drug or compound
Resource: https://maayanlab.cloud/sigcom-lincs/#/Download

Up-regulated or higher (246):
ADAM19, ADAMDEC1, ADORA2B, AIF1, ALCAM, ALPL, ANPEP, APRT, ARHGDIA, ARNT2, ASL, ATG101, AZGP1, BOP1, C1QA, C3AR1, C5AR1, CA2, CALML5, CARD10, CBR3, CCDC86, CCL5, CCND1, CCR1,
CD163, CD320, CD36, CD52, CD9, CDC25A, CDC34, CDC42, CDC42SE1, CFD, CFP, CHD7, CHIC2, CHN1, CLEC7A, CNIH4, COL6A1, CORO1C, COTL1, COX17, CSF2RB, CTSC, CTSS, CXCL14, CYBB,
DAXX, DEGS1, DENND5A, DKC1, DLX2, DRAM1, DUSP14, DUSP3, DUSP6, DYNLT1, EFHD2, EHD1, EIF2S3, EIF5A, EMP3, EREG, EVA1B, EXOSC4, F2RL1, FCER1G, FCGR2A, FCN1, FEZ1, FOSL1, FOXD1,
FPR1, FSCN1, FTH1, FXYD5, GABRE, GAL, GCLM, GLIPR1, GLRX2, GMFG, GNB2, GNG11, GRB14, GRPEL1, GSTO1, GZMA, GZMK, HAL, HBB, HBEGF, HCK, HLA-DQA1, HMGA1, HMGA2, HMGCS2,
HMOX1, HOXB6, HPCAL1, HSBP1, HSPA8, IER3, IFNGR2, IFRD2, IGF2BP3, IGFBP2, IL10RA, IL11, IL13RA2, IL4R, IL7R, IRAK1, JCHAIN, JMJD6, JPT1, KCMF1, KCTD5, KRT18, KYNU, LIF, LOXL2,
LSM5, LST1, LTB, LYZ, MAGEA3, MAP4K4, MAP7D1, MEX3D, MGAM, MGAT4B, MGLL, MICAL2, MLPH, MMD, MMP9, MT1E, MT1F, MT1G, MT1H, MT1HL1, MT2A, MYBL1, NADK, NES, NETO2,
NKX3-1, NMU, NOP10, NOP16, NOP2, NQO1, NR2F6, PCK1, PEA15, PFDN2, PFKFB3, PFKP, PHC2, PHLDA1, PHLDA2, PIK3CD, PIP, PLAUR, PLEK2, PLIN2, PLOD2, PNP, POGK, POLR2I, PON3,
PPBP, PPIF, PPP1R14B, PRKAR2B, PTGS2, PTPN12, PTRH2, PTX3, PXN, R3HDM4, RAI14, RALA, RELB, RNASE1, RNF19B, RRAS2, RUNX3, SAMSN1, SATB2, SCO2, SDC4, SH2B3, SLC10A3, SLC20A1, SLC26A3,
SLC31A2, SLC52A2, SLC75A1, SLCO4A1, SLIRP, SMAGP, SMURF2, SNRPG, SPATA2L, SPHK1, SPRY4, SRM, STAB1, STC1, STK10, STK17A, STX1A, TAGLN2, TCL1A, TEAD4, TESK1, TFPI2, TGFA, TGFB1, TICAM1,
TIMM13, TM4SF1, TMEM158, TNFRSF12A, TNIP2, TOR1A, TRAF3, TUBB2A, TXNRD1, TYROBP, UAP1, UCK2, UPP1, VASP, VEGFC, WDR1, WSB2, ZBTB18, ZNF281, ZNF395, ZYX

Down-regulated or lower (246):
OSBPL9, COX15, NFIL3, SCD, TMT1A, PSAT1, ADD3, TCF12, AKR1C3, TUBB, THBS2, OGN, GSTA4, DES, MFAP4, NUPR1, DNAJB1, TNFSF10, NEFM, ASF1A, GULP1, NEBL, TPD52L1, RALGDS, CCNG2,
IVNS1ABP, FMOD, STUB1, ANP32E, DYNC2LI1, SFRP4, CRABP2, SLC2A10, ATP1B1, COMP, SCPEP1, RBP1, FBXO3, HERC1, COL14A1, PCMTD2, LIPG, CFB, PLPP1, IDI1, LAMP5, MBNL2, ZSCAN31, MEIS1, GJA1,
C3, SESN1, TCN1, PDGFD, GAS1, GPER1, BRD8, CHAC1, TMEM100, RARRES1, KCNJ16, JUP, HOPX, MYLIP, CTSH, NEFH, TSPYL5, HLTF, KRT5, GNAI1, TNFRSF11B, NDUFV1, FBLN2, PDIA3, ACTA2,
PAPSS1, OLFM4, ATF3, GABRP, PLPP3, HMGCS1, MED23, FOCAD, LAMA2, KRT13, ARID5B, RGS16, GPATCH8, NME5, ALDH1A1, C2CD5, HSF2, SPRY1, MDH1, RAB11FIP2, SMARCA2, NUSAP1, FAM117A, ID4, C1QTNF3,
PIK3C2A, ERG28, ACO2, RHOB, KLK11, SERPINB3, CCNG1, PENK, FAM8A1, PPL, EMC2, CD200, RGS5, CAPN6, DDIT3, FLRT3, DEPTOR, ORAI3, EFEMP1, CGRRF1, ABLIM1, CCDC28A, CDK19, TPSAB1, ERMP1,
TMEM135, VWA5A, NID2, KRT15, GADD45B, ITM2A, CTH, RECK, AKR1C1, RABGAP1, APOD, ASS1, LCN2, CILP, DDIT4, ADAM10, ABHD4, SMYD3, SELENOP, NUP133, PLSCR4, ALDH5A1, GAS6, PEG3, LGR5,
ZBED2, DEPP1, VAMP1, EMX2, TECR, ATG14, SSPN, FGF9, LANCL1, ARMCX1, RGCC, DAPK1, NDRG2, PTPN13, PDHX, INSIG1, STOM, MN1, TSC22D3, DCN, ISLR, PCSK1N, PDGFRL, LRRC49, SOX4,
ID2, SNAP25, CCND2, CD38, NEU1, LPIN1, MSMO1, OXA1L, PTGIS, SQLE, NPIPB3, CTR9, OSR2, TSPAN8, SERPINB4, UQCRC2, LZTFL1, MAOB, RUNX1T1, CYP1B1, ECM1, MMP7, CITED2, TRIM29, REV3L,
ROBO1, IGFBP5, ZNF277, HMGB2, TUG1, AKR1C2, BDH2, OLFML1, MAGED1, MGP, AEBP1, PIK3R3, VTCN1, TRIM22, ALDH1A2, NCOA2, DHX40, RDH11, TOP2A, COL11A1, PCP4, PPP1R3C, TP53BP1, KIF11, FBLN1,
TAC1, GATA2, HMGCR, FHL1, GMNN, TSPYL4, PROM1, MMP11, LMO2, KCNJ8, GOT1, CANX, REEP1, CLEC11A, CLCN3, MTUS1, TPSB2, SLC2A3, HERPUD1, CDH1, HSD17B12

Set: PX-12
